Markers Of Dentate Gyrus In Hippocampal Formation PMID22996553
Homo sapiens, Enrichr library HDSigDB Human 2021

Study: PMID:22996553
Set type: gene signatures collected for Huntington's disease research
Resource: https://www.hdinhd.org/

Genes (252):
ADAD2, ADAM22, ADAMTS16, ADAMTS5, ADAMTS8, ADRA1A, ADRA1B, ALDH1A2, ANXA11, AQP3, AR, ARHGAP6, ARID3B, BDNF, BHLHE41, BNC2, BTG1, BTG3, BTNL9, C1QL2, C1QL3, C1QTNF9, C1QTNF9B, CA10, CACNA1C,
CACNA2D4, CALB1, CAVIN4, CCDC3, CCDC85A, CCNO, CD36, CDC42EP3, CDH9, CFAP52, CFAP54, CFAP69, CFAP74, CHRD, CHRNA1, CHST9, CNGA3, CNGB1, COL11A2, COL18A1, COL19A1, COL2A1, CRIP3, CSMD3, CYP2E1,
DACH1, DACT1, DCLK3, DDC, DDIT4L, DDO, DENND2C, DEPP1, DGKB, DNAH6, DNAJC5G, DOCK10, DSP, DUSP14, ECE2, EDIL3, EHD1, ELMOD1, EML5, EPHA7, ESYT3, EXPH5, FAM114A1, FAM117A, FAM163B,
FANCE, FAT4, FBLN7, FIGN, FLCN, FLRT3, FNDC9, FOXO1, GABRD, GABRQ, GALNT13, GALNT14, GARNL3, GCH1, GFRA2, GJB5, GLCCI1, GNA14, GNRH1, GPC4, GPR85, GPRIN1, GRM6, GRP, GSG1L,
HDAC1, HDC, IGSF10, IGSF3, IL17RA, ILDR2, INHBA, INSYN2A, IRAG2, ITGA7, JAG1, JAML, JUN, KCNA4, KCNK1, KCTD4, KIRREL3, KLHL20, KLK1, LAMB1, LEFTY1, LINGO2, LONRF3, LRATD1, LRRC55,
LRRIQ1, LRRTM4, LRTM2, LY96, LYPD6B, MAML2, MCOLN3, MGARP, MIMS2, MIPEP, MLXIPL, MPPED2, MREG, MRTFB, MYB, MYH7, MYO5B, N4BP2, NAF1, NFE2L3, NGEF, NPEPL1, NPHP1, NPY1R, NTF3,
NTN5, NXF2, NXF2B, ONECUT2, P2RX2, P2RX6, P3H3, PARD3, PCBP3, PCDH15, PCDH20, PCDHB5, PDE1B, PDE8B, PDIA2, PDYN, PGA3, PGA4, PGA5, PGC, PLEKHA2, PLK5, POSTN, PPFIA2, PPL,
PPP1R1A, PRB1, PRB2, PRB3, PRB4, PRH1, PRH2, PROX1, PTCHD1, PTER, PTGFR, RASGEF1B, RBM20, RFX3, RMND5A, RPH3A, RSKR, RSPO2, SAMD3, SBSPON, SCN3A, SEMA3C, SEMA5A, SGCG, SLA,
SLC12A8, SLC24A4, SLC27A2, SLC29A4, SLC30A3, SLC47A1, SLC47A2, SLC4A7, SLC7A14, SLC8A2, SLC9A5, SMAD3, SMAD4, SNCAIP, SPON1, SPSB1, ST18, STEAP3, STK17B, STXBP6, SVEP1, SYDE2, TAMALIN, TBC1D8B, TEKT2,
TET3, TGFA, THEMIS, THOC3, THSD7B, TIAM1, TIFA, TLL1, TMEM108, TMEM120B, TMEM132E, TMEM266, TMEM35A, TMEM44, TNFRSF25, TNNT2, TP53I11, TRHR, TRIM54, TSHZ1, TSHZ2, TTC28, UBXN10, WNK4, ZMAT4,
ZNF704, ZNF831
